Sildenafil_NCI-H23
Homo sapiens, Harmonizome dataset Tahoe Therapeutics Tahoe 100M Perturbation Atlas

Sildenafil perturbation in NCI-H23 cell line (Tahoe Therapeutics)

Set type: drug perturbation
Association: gene-drug perturbation associations by differential expression of gene following drug perturbation
Measurement: gene expression by RNA-seq

Increased expression (100):
HSPA5, THSD4, ZCCHC7, KCNMA1, ITPR2, TAS2R14, MCL1, PTK2, SMAD3, FMNL2, COPA, CCNL1, UBE2H, PDE10A, PPP6R3, PHF21A, DENND1A, CAMKMT, TANC2, TFG, FNDC3B, ATXN1, AHNAK, HERC4, SHANK2,
LRPPRC, TRIO, PTPRN2, CAMTA1, AFF3, ERO1A, PARD3, HMGA2, PHLDB2, BRAF, PUM2, MSI2, OSMR, RAD51B, DIDO1, SPRED2, MCTP1, EML4, ATP13A3, RAB1A, NCOA7, EXOC4, NF1, SMYD3, DENND5B,
VCL, IMMP2L, EHBP1, RERE, RNF213, EEF2, ERC1, TMEM165, SND1, UBAP2L, AEBP2, PDE4D, ITSN1, EXT1, ARB2A, RBM39, VMP1, DOCK5, GBE1, UBE2E2, RLIM, FAM168A, RASSF8, FOXJ3, KIAA1328,
ZMYM2, PITPNC1, SRSF1, PICALM, WDR43, ANKRD11, RPTOR, EIF4B, CDK17, CMSS1, RAB7A, YAP1, UBR4, RREB1, SMURF2, SCD, KLF7, GFPT1, SPPL3, PRELID2, KIRREL1, ATL2, EPAS1, AGO2, BIRC6

Decreased expression (100):
TFPI2 AKAP12 KTN1 GAPDH PTMA YBX3 RPS8 TPI1 CALM2 PABPC1 RPS3 SLC2A3 HSP90AB1 VIM RPL26 RPL37 NPM1 TMSB10 HSP90AA1 RPS2 MKI67 TOP2A RPL37A RPL12 ACTG1
MYL12B RPS29 RPS21 RPS12 NIPBL RPLP1 RPLP2 RPS15 RPL38 RPL19 EIF5B MT2A SET EIF1 RPS19 TXNRD1 PRRC2C RPS27 CENPF RPL23 RPS6 SMC4 RPS27A RPL9 RPL7A
TPT1 RPL32 RPL5 NUCKS1 KPNA4 SEPTIN7 TM4SF1 ACTR2 STC1 PTGES3 ANKRD12 TPM3 HSPD1 TAX1BP1 ARL6IP1 RPL11 MYL12A EIF4G2 HLA-B RPS17 RPS10 YBX1 RPL17-C18orf32 NAP1L1 DNAJA1
HNRNPU RACK1 EIF2AK2 PFN1 WNK1 HSPA8 CBX3 SCAF11 RPLP0 IGF2 SYNE2 LDHB TEAD1 RPL36 SERBP1 YWHAB KRT18 EIF4A1 HSP90B1 CCT3 RB1CC1 CAVIN1 RPL28 IGF2BP3 RPL30
